# CRCGN014_HEPG2_24H:L07

Organism: Homo sapiens
Source: Harmonizome dataset Carcinogenome Chemical Perturbation Carcinogenicity Signatures
Set type: small molecule perturbation
Association: gene-small molecule perturbation associations by differential expression of gene following small molecule perturbation
Measurement: gene expression by L1000 assay

tryptophan 40.0 um perturbation at 24 h in HEPG2 (Carcinogenome)

Increased expression (21):
CIAO3, CXCL2, UBQLN2, NOTCH1, HLA-DRA, MAP7, CHMP6, P4HTM, NUDT9, SRC, MLLT11, LOC122526780, RAB21, CRYZ, VAT1, ZFP36, EPN2, LCN2, EVL, TIMM17B, PMM2

Decreased expression (19):
LDHD, ZNF586, SLC7A5, HERPUD1, TRIB3, ST6GALNAC2, PEG10, IARS2, OXA1L, HSD17B11, RPS4Y1, LSM6, DERA, PKIG, ZNF134, EGF, PSRC1, LYPLA1, HIF1A
